Gene list: Meloxicam-6 mg/kg in Corn Oil-Rat-Liver-3d
Species: Rattus norvegicus
Database: Enrichr library DrugMatrix
Set type: genes differentially expressed in rat or human cells and tissues after a compound
Resource: https://ntp.niehs.nih.gov/drugmatrix/

Up-regulated or higher (351):
Grpel1, Cdh17, Tspan12, Hoga1, Aadac, Samm50, Cp, Hspb8, Upb1, A2m, Hsd3b7, Slc22a1, Pccb, Puf60, Ppp2r1b, Psme2, Cox7b, Echs1, Cycs, Mrps16, Slco1a1, Cisd1, Cox5a, Trir, Scp2,
C18h18orf32, Kansl1l, Gstm1, Gsta3, Pemt, Hao2, Stbd1, Bzw1, Prkd3, Rarres2, Cyp7a1, Sec22b, Psmb3, Vps25, Mcee, Mat1a, Clpx, Tmed2, Dhtkd1, Ubl4a, Bkgd, Khk, Ccdc47, Slc25a3, Ephx1, Eif4a1,
Dcxr, Atp5f1d, Cbs, Rexo4, Rps10, Pttg1ip, Ahcy, Ninj1, Tuba1b, Cd14, Spcs3, Rpl23, Cyp3a18, Txnip, Ppa1, Dab2ip, Rack1, Rnf5, Ubqln1, Rpsa, Pnpt1, Crem, Ldha, Timm23, Uso1,
Atp5mc3, Ssr3, Cpq, Grhpr, Pef1, P4hb, Bckdhb, Pfkfb1, Mpc1, Enpp2, Ethe1, Ppp1cb, Yipf1, Slc27a2, Insig2, Fabp7, Dpyd, Pnrc2, Gstt3, Cebpa, Htra1, Msrb1, Cth, Selenow, Hacl1,
Mrpl15, Selenbp1, Rdh11, Apoe, Sar1b, Tat, Mrpl17, Plg, Hhex, Ywhah, Rab29, Rps19, Lamtor1, Uqcrc2, Trap1, Azgp1, Tst, Ppp1cc, Mrps9, Dram2, Gnmt, Ugdh, LOC120101643, Vps29, Dmgdh,
Pbld1, Gc, Prdx2, Lcat, Srsf5, Psmc1, Tmem205, Acad8, Tram1, Fmo1, Cdo1, Sigmar1, Marchf6, Snx3, Gjb1, Tprg1l, Acox2, Manf, Cpt1a, Sdhb, RGD1565889, Selenof, Vdac2, Slc2a2, Serpind1,
Swi5, Cyp3a23-3a1, Selenop, Nipsnap1, Erp29, Cops9, Cpb2, Ddc, Ces1e, Pold4, Sdf2l1, Yipf5, Adss2, Fbp1, Cd302, Auh, Uox, Nedd8, Micos10, Hspe1, Hadh, C1qa, Atp5mc2, Hrg, LOC498277,
Creld2, Prdx1, Hikeshi, Bet1, Rnf139, Pnrc1, Sccpdh, Hp, HSD3B, Slc16a1, Vtn, Gnb1, Ftcd, Agxt2, Suclg1, Stac3, C4bpa, Xpo1, Guk1, Txndc15, Akr7a3, Copb2, Degs1, Cmbl, Cyb5a,
Tmbim6, G0s2, Ppif, Nr1h3, Msmo1, Vkorc1, Atosa, Abhd14b, Pgrmc1, Tfrc, Serpina3n, Slc19a2, Acadm, Mtarc1, Comt, Pmvk, Ndufb8, Ddx1, Cox7a2l, Cyp2e1, Kynu, Pfdn5, Nnt, Mal2, Hprt1,
Maob, Tmem14c, Cfi, Gsta2, Mrpl16, Tm4sf4, Sod2, Sult1e1, Cbr4, Gdi2, Nit2, Farsb, Igfbp3, Ttn, Mtch2, Rps20, Pnp, Acadvl, Rpl39, Lamtor2, Fgb, Sft2d1, Orm1, Pdia4, Serpina10,
Icam1, Mrfap1, Tmem176a, Cdh1, Rdh16, Txn1, Dstn, Pck1, Tbca, Ctss, Atp5mc1, Acaa2, Lyve1, Ndufa10l1, Serpina3m, Copa, Adprs, Ostf1, Tor1a, Tmem50a, Ssr2, Sod1, Mrpl41, Slc37a4, Ldhal1,
Sephs1, Cyp2a2, Cela1, Rpl6, Csrp1, Mrps25, Ces1c, Cyp2c11, Acsl3, Timm13, Ndufa5, Rpl10, Emc3, Baat, Got2, Pdia5, Smim14, Nrep, Bcap31, Tmem97, Prdx4, Gadd45gip1, Slc22a18, Mpst, Glyatl2,
Cldn3, Apoa1, Serpina3c, Npm1, Cmpk1, Tsc22d1, Shmt2, Slc10a1, Bsg, Pdia3, Spp2, Tmt1a, Decr1, Cope, Alb, Dio1, Serp1, Akr1a1, Gamt, Akr1d1, Cyp2c22, Psma1, Rab11a, Ugt2b15, Tsku,
Psmb7, Hacd2, Fh, Nsdhl, Fkbp1a, Lrp11, Slc22a7, Nipsnap3a, Abcb11, Proc, Mbl1, Slc66a2, LOC685548, Csad, LOC100910973, Map2k5, Ppm1a, Adi1, Coa5, Sparc, Dnaja2, Rdh10, Cept1, Ctsc, Bcas2

Down-regulated or lower (249):
Abhd2, Abi1, Acaa1b, Acly, Acss2, Adipor2, Adora3, Adtrp, Alcam, Ang, Ankrd13c, Anp32a, Apoa2, Apoa5, Apoc1, Arhgef12, As3mt, Asic3, Asxl1, Atf3, Atp2b1, Atp5f1a, Atp5f1c, Atp5mf, Atp5pb,
Atp6v1c1, Avpr1a, Bach1, Bag3, Banf1, Btg2, C2, C3, C9, Ca3, Canx, Capn15, Cavin3, Ccdc80, Ccdc86, Cd74, Cdc50a, Cdip1, CES5, Chd7, Chst10, Cideb, Cisd2, Cldnd1, Cops4,
Copz1, Cpd, Cpne3, Crat, Crb3, Creg1, Ctsh, Ctsl, Cxxc5, Cyp1a2, Cyp2c6, Cyp51, Dapk1, Ddx24, Ddx6, Depp1, Dgat2, Dnajc3, Dpys, Dusp2, Dyrk2, Eef1b2, Eef2, Egfr, Ehhadh,
Eif3a, Enpp3, Etfb, Ets2, F10, F5, Faap24, Fabp1, Fads1, Fads2, Fahd2a, Fasn, Fbxw5, Fetub, Fos, Foxa3, Fth1, Fyttd1, G6pc1, Gabarap, Galnt2, Gbe1, Gck, Gda, Gdf15,
Ghdc, Glod5, Glul, Gnpnat1, Hmga2, Hmgcs1, Hnrnpm, Hsd17b2, Hsd17b6, Hspa8, Ibsp, Id2, Inhbe, Irf2bpl, Itih3, Itih4, Jmjd1c, Katnbl1, Kcna2, Kctd6, Klf6, Klf9, Kmo, Kmt2b, Lman1,
Lrp6, Mag, Magt1, Med1, Mgat3, Mmp2, Mpp1, Mrpl18, Mrpl43, Mrpl45, Mrps5, Msl2, Mtarc2, Mtdh, Mxd4, Napa, Ndufa3, Ndufb10, Nf1, Nfe2l2, Nfib, Nlgn2, Nme1, Notch2, Nptxr,
Ntmt1, Onecut1, Os9, Osgin1, P2ry2, Pabir1, Paics, Palm2akap2, Papola, Papss1, Pcmtd2, Pcsk7, Pdlim5, Pecr, Perp, Pgam1, Pgap2, Pgap6, Pigr, Pitpnb, Pklr, Plaat3, Pld2, Plpp3, Pon1,
Popdc2, Ppp3ca, Ppp4r3a, Prelid1, Prlr, Prodh2, Psma4, Psmb4, Psmd2, Pts, Pxmp2, Pyroxd2, Qki, Rai14, Rbbp7, Rbis, Rbm8a, Rbp1, Rcor1, Retsat, RGD1561181, Rnase4, Rpl32, Rps15, Rps17,
Rps3a, Rps8, Rrbp1, Rrp7a, Sars1, Scn4a, Secisbp2l, Selenoi, Serpini2, Sert1, Slc25a25, Slc25a30, Slc38a4, Slc4a4, Smad5, Son, Srd5a1, Srrm2, Srsf11, Stat3, Stt3b, SULT1C1, Sult2a1, Syvn1, Tacr1,
Tcp1, Tgoln2, Thnsl2, Tmem135, Tmem150a, Tnf, Tpcn1, Tpt1, Trib1, Ube2b, Ube2g1, Ube2g2, Ubl3, Uqcrh, Use1, Vegfa, Vps51, Wbp1l, Xylb, Ybx1, Zbtb7a, Zfand6, Zfhx4, Zfp36l1
